Organism: Homo sapiens
Source: Enrichr library L1000 Kinase and GPCR Perturbations
Set type: genes differentially expressed after knockdown, knockout, mutation or overexpression of the named gene
Resource: https://clue.io/

Up-regulated or higher (300):
GOLGA8A, CYTH1, RBM10, WDR76, ORC2, TNNI3K, AGMAT, RARRES1, ZMYM1, BAG5, CCZ1B, TRIM68, RPL35A, FBXL4, LDLR, C3orf52, ARID4A, FTSJ3, PTPN11, SLC22A6, GPR37, PLAAT2, SLC7A4, MTHFSD, FOXJ1,
BAIAP2L2, DDX49, WAPL, CLINT1, LYPLA1, ZCCHC4, MAP2K5, IFT27, VDAC3, ZFAND3, EXOC7, PSMB2, NOL10, GLUD2, NDN, ITGAL, SEC24B, MUC7, MRPL39, WNT16, PKD2L2, TWF1, EPS15L1, CEP152, DOK2,
ERAP1, YTHDC1, PIAS1, AQP4, AKAP13, NCBP1, DCAF7, EDC3, PRR3, PHAF1, URB1, SETD2, FABP3, CSNK1D, CCNC, H2BC10, ZC3H14, RIF1, PCGF1, URGCP, PPARA, TCF20, TH, C22orf46P, WDR45B,
REPS1, MVK, GATC, NSUN7, H1-10, LOC100134713, TPK1, CANT1, JARID2, ZNF408, SUZ12, PRRC1, BRIX1, CCT3, PALB2, DUSP22, DNPH1, POLL, SPDL1, PCID2, NFKBIB, ZNF639, MARCHF6, CDC14B, DDX60,
RARB, INTS7, ZNF764, PPIB, RELN, YY1AP1, NFX1, DACT1, THAP9, GAD1, PPAT, YBX3, TNPO2, ECPAS, KLHL18, RRP8, KIF23, UST, TBC1D19, OSMR, SIAH1, GNB5, NDRG3, H3C11, LSM2,
AP1G1, PPP2R1A, PDE12, ZNF484, SLIT1, TSEN2, FLOT2, MED31, GPR52, N4BP2L2, PDXK, SLC25A30, NR2C2, TMEM62, CCNT2, ADH5, ARGLU1, KCND1, RUFY2, TJP1, RALGAPB, SCAF4, COL19A1, MAT2A, PML,
ACTR8, AFDN, DONSON, ADARB2, ZNF654, MMP12, LAMA4, YIPF1, MLH3, MSH2, CENPI, GMCL1, CCT4, SRSF10, GPATCH4, ZMYM2, GALK2, COQ7, IBTK, TFAM, ETV7, TSPAN1, OTULINL, DDX43, ID3,
PTER, MYO15B, SLC45A2, PAPOLB, PRDM10, SPHK2, C2CD2L, NYX, SUPT20H, DCC, RNGTT, ARRB1, FRS3, RRP15, SND1-IT1, SKP2, HTRA2, VCPIP1, ELOVL5, MARCHF5, XPNPEP3, H3-4, PWAR5, SLC7A1, CDR2L,
E2F2, CASP8AP2, PAFAH1B1, KLHL28, SMPDL3B, FKBP4, GART, SDC1, MTNR1A, KRT35, CNOT1, CLCN5, SLC35A3, FAM193A, SEC14L5, RAPGEF2, CSNK1A1, BTBD18, RASAL2, NUDT2, FAM76A, PRPF18, TIAM2, ANP32B, GLA,
PCDH8, MAFG, FURIN, IL18, ZBTB25, UFL1, FBXW2, ING2, FMO5, RECQL4, IKZF5, TRIM15, U2SURP, LAMA1, KATNA1, DPH5, ACTL6A, SPTBN4, ANKRD17, ZKSCAN1, EWSR1, LIPC, SP110, TCF25, IL23A,
DIAPH1, DNTTIP2, LCMT2, IL21, ALDH4A1, MRPL2, EFNB1, BOP1, WWC1, HFE, SLF2, MINDY2, GNPAT, ZNF280B, ZNF862, EID1, FN3K, PGS1, DPY19L4, RHBG, BUB1, BCKDHA, NGRN, PLCE1, LINC01963,
GNAO1, HLA-DRB4, PRDX2, EDIL3, SNAP91, ATF7, OLFML1, SH3YL1, NPR3, DDX42, CWC25, NOC3L, NCSTN, PNMA2, OTUD7B, XPO7, PTCH1, CAB39L, NUDT21, NOL11, RPL3, SETD4, GATB, FBXW4P1, RFX7

Down-regulated or lower (300):
A4GNT, ABCA4, ABCB11, ACSM1, ACTL7A, ADAM18, ADCY10, ADGRD2, ADH7, ADIPOR2, ADPRH, ADRA1D, AHDC1, AKAP4, AKR7A3, AMBN, AMBP, AMMECR1, ANKRD49, AOC4P, ARPIN, ASAP3, ASMT, ATP2A2, ATP4B,
ATPAF2, B3GALT4, B4GALT7, BBOX1, BCS1L, BTN2A2, C1orf35, C3orf36, C5AR2, CACNG4, CALD1, CALU, CARD14, CASR, CATSPERZ, CCDC70, CCNL2, CCR5, CD300C, CD4, CDC25A, CDK2AP2, CDK5, CDKL5, CEP290,
CERS2, CFAP44, CHKA, CHRNA10, CHRNA2, CKLF, CLDN14, CLEC1A, CLEC2B, CNGB3, COX6A2, CRYGA, CTRL, CTSE, CTSF, CYLC2, CYP2A7, DCHS1, DDC, DDX3X, DGKA, DLGAP1, DLX4, DRD4, DSC2,
DUSP26, EBI3, EIF3J, ELOVL4, EOGT, ERICH1, ERLIN2, EXD3, FABP4, FAM3A, FBP1, FBXL18, FGF6, FHOD1, FNDC8, FOXE1, FRAT1, FUT3, GABARAPL3, GAGE1, GBA1LP, GBX1, GCGR, GIPR, GJB3,
GK2, GLIPR1, GNA12, GON4L, GORASP2, GPR161, GPR162, GRIK3, GRIN2B, GRPR, GUCY1B2, HAX1, HOXD9, HPX, HROB, HSF2BP, HTR1E, HTR5A, HTR6, IGF1R, IGHA1, IL12B, IL5, ING4, INSL3,
IRAK4, ITGB1BP2, ITPR2, ITSN2, KATNIP, KCNA2, KCNK13, KDM4C, KDM4D, KISS1, KREMEN2, KRT37, KRT9, KRTAP5-9, KSR1, LARGE1, LDB3, LILRB3, LINC00474, LOC100272228, LOC100507630, LOC646934, LPAR6, LRIT1, LRRC1,
LRRC37BP1, LRRN3, LTB4R, LTC4S, MAP3K6, MAS1, MBL1P, MMP24, MMP27, MOGAT2, MPO, MRPL35, MTARC2, MTSS2, MVD, MYCNOS, MYO1B, N4BP2L2-IT2, NAA80, NACA2, NAGPA, NBEA, NDUFAF5, NDUFS1, NECAP2,
NECTIN1, NFKB2, NHERF2, NIT1, NOD1, NPPA, NTHL1, NXPH4, OCM2, ONECUT1, ONECUT2, OR1A1, OR1D2, OSBPL10, OSBPL2, OTUB1, P2RX3, PACS1, PART1, PATJ, PCYT1B, PDGFB, PFKFB4, PGK2, PHEX,
PHF20L1, PHF7, PIGC, PIKFYVE, PIN4, PITX2, PKDREJ, PKP3, PLA2G10, PLA2G3, PLA2G4A, PLA2G6, PLEKHA5, PLEKHM1, PLEKHO1, PMM2, PNLIPRP1, POGK, PON1, POT1, PPP4R4, PRDM2, PRKACG, PRND, PRO2012,
PRPS1L1, PUS7, RAB33A, RABEP2, RABIF, RBPJL, RFC2, RFPL3, RGCC, RGS5, RHO, RIN3, RNLS, ROS1, RPL3L, RRM2, RXRA, SCN4A, SEC14L2, SEMA4G, SEMA6C, SGCA, SH3BP4, SHB, SIGLEC8,
SINHCAF, SLC29A2, SLC35E2B, SLC38A7, SLC4A1, SLC5A2, SLC5A5, SNCG, SNTB2, SPIN2A, SRD5A2, SSTR3, ST8SIA4, SYCP2, TACR1, TAOK2, TAS2R13, TBC1D1, TBX1, TCAP, TCL6, TEX11, TLL2, TLR3, TMEM131,
TMEM156, TMEM158, TMEM39A, TNFRSF25, TNNT3, TRH, TRIM48, TSKS, TYROBP, UBQLN3, UCP3, WFDC8, WNT2B, WNT8B, ZBTB22, ZKSCAN3, ZMAT5, ZMYM6, ZNF3, ZNF467, ZNF557, ZP2, ZPBP, ZSWIM8, ZXDB

Gene set: PRKX knockdown 96h A375
